CCDC186
Homo sapiens, CM4AI KOLF21J CRISPRi Gene Perturbation Atlas, Harmonizome

Up-regulated genes (217):
ADAM8, AFM, AICDA, AIF1L, ALG10B, ALPK2, ANO3, ANXA10, ARHGAP1, BANF2, BARX1, BFSP2, BIRC7, BTNL3, C20orf202, C22orf31, CACUL1, CARD9, CCDC154, CCK, CD209, CDC123, CEACAM21, CEACAM8, CHI3L1,
CHRNA1, CIB3, CLEC18B, CNGB1, CNOT11, CNTF, COPS4, CORT, COX4I2, CPA1, CPA2, CRB3, CRYBB2, DAPL1, DDR2, DHRS12, DLL4, DLX4, DNAAF1, DNAH12, DRC5, DRD5, ELFN2, ENGASE, ENPP6,
EPX, EQTN, ESPNL, EVPLL, FAM161B, FAM90A1, FCMR, FGF16, FGL2, FOXS1, FRK, GABRR2, GBP3, GGTA1, GLYAT, GOLGA6D, GOLGA8K, GPR149, GPR52, GPRC5D, HES3, HES7, HGD, HHATL, HID1,
HMGN1, HRG, HRH1, IGF2, IGIP, IL10RA, IMPG2, ITPKA, IYD, KAZALD1, KCNV1, KLK15, KLLN, KLRF1, KRT7, KY, LANCL3, LGALS12, LGALS2, LGI4, LHX9, LRRD1, LRTM3, LYPD5, MAGEB17,
MAJIN, MAPK8, MC5R, MIEF1, MLF1, MLN, MMP12, MOBP, MOS, MR1, MRPL50, MS4A5, MS4A8, MYL10, MYL4, NCKAP1L, NEUROD1, NGB, NGLY1, NHLRC1, NKX2-5, NMUR2, NPAP1, NPIPB7, NR2F2,
NRN1L, NRP2, OLIG2, OOSP3, OPN1SW, OR2AJ1, OXT, PACS1, PARP8, PAX7, PBOV1, PCDHB16, PDCD1LG2, PDE6A, PDHX, PDIA2, PGS1, PHF5A, PLCB2, PNO1, POF1B, POLR2A, PON1, POU2F3, PPP1CB,
PPP1R14C, PPY, PRG2, PRSS33, PTP4A1, RAMACL, RASSF6, RGPD4, RHEX, RIBC1, RIPK3, RNASE6, RNF183, ROM1, ROPN1L, RYR2, S100A1, SCARA5, SCGB3A1, SCNN1G, SDR39U1, SDSL, SEMA3G, SERPINA11, SF3A3,
SH3KBP1, SHOX2, SKIL, SLC19A2, SLC22A11, SLC23A1, SLC28A2, SLITRK1, SMPD1, SOX18, SP100, SPEF1, SPINK4, SPINK6, SPOCK1, SPP1, SPRR1B, SRD5A2, SS18, ST6GALNAC1, SWSAP1, TCIM, TEX101, THSD7A, TMED8,
TMEM63A, TMIGD3, TOMM40L, TPSB2, TRIP6, TRPV3, TRPV5, TXNDC5, UBE2G2, WNT10B, WNT3, WT1, XAF1, XKR9, ZKSCAN2, ZNF831, ZSCAN5B
